# PHA-00846566E

Organism: Homo sapiens
Source: DSigDB
Evidence: expression signature from Connectivity Map microarrays

Down in MCF7 cells (1):
- C10orf88 (chromosome 10 open reading frame 88)

Up in MCF7 cells (1):
DOK1

Down in PC3 cells (1):
- ESR1 (estrogen receptor 1)
